SMO knockdown 96h A549
Homo sapiens, Enrichr library L1000 Kinase and GPCR Perturbations

Set type: genes differentially expressed after knockdown, knockout, mutation or overexpression of the named gene
Resource: https://clue.io/

Up-regulated or higher (300):
TMEM74B, DUX4L8, GOLGB1, DSTYK, EIF4G1, LOC79999, USP34, EVI5, KIAA0753, KHDC4, H3C6, KRT35, GC, KCNE5, UCP1, LPCAT3, GART, ZNRF4, PLXNB3, ZNF205-AS1, ADAT1, ZFAND3, CCAR2, CORT, CHRNA10,
NEUROG1, NOS1AP, CABP5, BMP6, GPR137, ANKRD1, ZSCAN32, BCL6, SH3GLB1, SNAPC4, SSX1, CCDC40, PNO1, LOC100134713, RBM39, TUBGCP2, ASMTL-AS1, TAS2R14, DDX51, BPY2, PTPN21, KCNQ1DN, PPARD, VPS39, FSCN2,
LOC441204, MLST8, TNFRSF10D, HDAC6, NTN3, LOC729164, MYCNOS, SESN1, VN1R1, MBOAT7, ST8SIA3, IVD, FUBP1, POM121L2, KCNG1, CD63, FXR1, TCEAL1, FAN1, GPR45, P2RX6, CSNK1D, UBE2D2, CIITA, CLCN4,
ZYX, RPGRIP1, BRSK2, EXOC5, ERN1, NTN1, ZNF710, SCIN, CNOT6, KRT19P2, ONECUT1, CAMKK2, SUN1, PTPRN2, DGKG, TMEM8B, RRP12, MTCL2, RABEP2, ETS1, GPR15, PRDM10, CERS4, ADAM15, KANSL3,
ZNF205, VRK2, LIMK2, MOGAT2, OBSL1, MMADHC, RBM12B, ARHGEF10L, BTN2A1, SDC2, ZNF232, CROCCP3, SLC12A4, SYT17, MC5R, SCMH1, CFH, PTMS, NECTIN2, MYL9, IFT27, MUC6, KIR2DL5A, KCMF1, ARID5A,
LTB, HIF3A, RTN1, ZBTB40, IMPG2, ZMYM4, MMP27, CA5B, QKI, PDCD6, EFHC1, EXT1, TPPP3, NDST2, HAAO, SLC4A5, SH2B1, ZNF518A, ULBP1, MAPK8, XKR8, FLII, POLDIP3, TSNAXIP1, NOL7,
MOCS3, ELK4, SAMD4B, AKAP17A, FER1L4, CACFD1, PKLR, HPS6, DLX4, FOLH1B, ADCY9, CCZ1, GCNT4, EXD3, FYCO1, VAV2, FAM114A1, PCNX2, NPFF, MRPL16, ODF1, GNPTAB, POGLUT1, XPNPEP3, MZF1,
GSTCD, FGD2, ACTR8, IDUA, H2AC15, ADRB2, APBB3, ADD2, DUT, PPP2R5A, FAAP100, KIF25, KCNF1, PPP5C, CALD1, HRK, KIF3B, MAP3K7CL, HAB1, BTN2A3P, HYAL4, LOXL2, RREB1, SLC35A5, PLXNA2,
USP46, ADGRB1, DENND1A, MTUS2, TUT1, CDC16, NINJ1, COL10A1, TTLL5, ADGRE3, PIH1D1, DLK2, CKAP4, LRRC3, GRM8, PICK1, PDGFRA, DYSF, IFT22, ZFHX2, AP3B1, ABCC1, ATG4B, BBS1, HSD17B1,
TXNIP, CBX8, FKBP6, TBC1D30, RBL2, FOLH1, CSTPP1, GALNT3, SHH, CTRL, STS, LOC100130741, SERHL2, KLHL29, TRIO, ADAMTS7, MTNR1A, BTBD18, SUPT7L, IL3RA, HMGCS1, DNAH6, CD22, STIMATE, NEU2,
SEMA6A, FTO, SLC6A11, CYBC1, LOC100130331, MRPS11, GNA13, DNAJB5, CACNB1, FNBP1L, DDR1-DT, CHST8, RPS21, ETV6, PPWD1, SP100, MAPK11, SUZ12P1, NR4A1, DMXL2, CD86, BMPR2, IL22, HMGCR, SRP14,
KRT8, MCM3AP, KNOP1, NR2F6, PPFIA2, LILRB2, IKBKB, KLHL18, APAF1, TTLL7, SAMD14, KIF25-AS1, HTR4, PSMA5, GDF11, C2CD3, EEA1, SSTR2, CROCC, MTM1, POFUT2, MAD2L1BP, MTUS1, TTC23, TSPO2

Down-regulated or lower (300):
PUM3, PDZRN3, KLRD1, YES1, HNRNPL, SPTBN2, SCGB1D2, MCM10, LRRC42, PFN1, TDRD3, CENPM, UTY, BAZ1B, ZFAND6, TTTY14, NPTX2, ZDHHC24, LRFN3, UBA6, ABCB8, HTR7P1, ATP5MC2, TTC27, CPT1A,
NDUFA9, MSL2, WRN, VAMP2, ANXA2, SERGEF, CD226, CRY2, PNPLA2, DPYSL4, TMEM186, H2AC14, EI24, RRP15, KLHL7, DONSON, PRORP, MEPE, DSN1, PHF14, N4BP2L2-IT2, ZNF136, HOXA7, NPM3, MCPH1,
MATK, TAOK2, ABCA4, PAK4, TKT, GPX4, SLC35F6, SLC7A5, RPRD2, PRRC2B, DNA2, ENTPD6, NOP14-AS1, PXMP4, GTF2H1, RPS2, EEF1A2, TNIP3, CCDC85B, EXOSC2, NPHS2, ATP8B2, SLITRK5, SSR2, IKZF3,
CLEC4M, TIMP1, PPP3CB, RCE1, NOP56, ABCD2, KRT81, ADAM20, MET, HNRNPUL2, SLC27A5, MBNL2, ANKRD40, ABCF2, ZNF613, RPLP2, CDK5, COX8A, KRT8P12, C10orf88, FOXB1, PEX13, H2BC14, FAM66D, MEOX2,
RFPL2, KAT8, TBL2, SLC38A1, RAB40B, PRKY, SYMPK, SHQ1, ACADVL, TRAV8-3, TMPRSS15, CHAF1A, MLL4, PNMA2, B4GALNT1, TRIM21, ANXA13, ORC5, CCT5, XPO4, MRPS12, CCDC57, DDX47, SLC13A2, STOML2,
TRAF2, GBF1, ARAP1, CTDNEP1, FGF17, SC5D, RGCC, HTR1F, PUF60, ZNF410, GJA1, ABI2, ASPH, RPS12, FZR1, MINPP1, HNF1B, DLG4, NIPBL, FKBP2, HSPA12A, HHLA2, GINS3, H2BC6, NAGPA,
RPS29, GSK3A, ZFP36L1, WDR18, CCHCR1, NENF, PTPRJ, S100A6, PSMG2, RPS16, CUL2, BORA, H2BC11, DOCK5, ZNF337, IMPDH2, SDC1, LSM12, LSM2, KCNQ4, MICU1, SAV1, CYC1, CACYBP, PRPF40A,
IDH1, WDR3, RAD51AP1, BCAP29, STX4, WDR76, PACSIN2, TRAPPC2, RER1, RINT1, SH3GL1, STK24, SEMA4F, SHBG, NOC4L, ENSA, CEP170B, KHDRBS1, AKIRIN2-AS1, SLC52A2, SCGB2A1, GPR25, RAN, DPYSL2, FIS1,
SMYD3, GMEB1, CTSL, FLT3LG, FASTK, TMPRSS11D, CCN2, MBL1P, USP47, CBLB, OR10C1, ALKBH4, SMYD5, KCNJ13, SEC22A, DUS4L, RND3, TUBB3, TNKS, ERBB3, CD320, NAP1L4, HSPA9, RPN1, SDHA,
PEX10, UNC93A, PIN1P1, ZNF639, TNPO2, ARIH1, EIF4B, CLEC2D, PTGDR, BRF1, TSC2, ENTPD7, TEDAR, GPATCH3, BNIP1, ENDOU, ELOVL1, POMZP3, METTL5, TAF1A, PIGQ, RBM34, TMSB10, NUBP2, SLC6A2,
TNFRSF21, SRRM1, THAP1, NOL10, ENTPD2, ADH7, SMG6, RRAGB, EML3, NMB, BRCC3, SHPK, EIF1AY, ZNF212, G6PD, COQ3, CRYGC, SRSF1, PEG10, MED8, TRIM5, OTUD7B, CYP2R1, OSGIN2, AGO3,
RPL23A, GEMIN2, FTH1P5, ADCY10, POU6F1, IGHG1, COL18A1, GZMM, ZNF614, NUCKS1, LRRC8E, S100G, ATP6V0E1, FH, ARPC3, CCDC47, KBTBD4, CCDC106, KCNC2, RPL41, ZNF586, SQSTM1, NPHS1, BAG6, RPS23
